Gene list: CRCGN015_MCF10A_48H:F21
Species: Homo sapiens
Database: Harmonizome dataset Carcinogenome Chemical Perturbation Carcinogenicity Signatures
Description: caffeic-acid 10.94 um perturbation at 48 h in MCF10A (Carcinogenome)
Set type: small molecule perturbation
Association: gene-small molecule perturbation associations by differential expression of gene following small molecule perturbation
Measurement: gene expression by L1000 assay

Increased expression (66):
IGHMBP2 ABCC5 FIS1 SCRN1 CEP192 NEMF CEBPZ DNTTIP2 HBA1 SNRNP40 TCEAL9 ZNHIT6 MAPKBP1 QTRT2 CACNA1H CENPU ZMYM1 GEMIN6 MMUT ODR4 SLC15A3 FPGS ZW10 TZMP1 EMILIN1
CHMP5 NGFR SYNPO2 SSBP2 PDGFRL HAUS3 DPM1 BRIX1 ZNF562 NDUFB6 SCFD1 ERGIC2 CTBS GJC2 ICAM2 CASP8AP2 FKBP6 ELF2 POLR3K CCNJL PRPF3 TRAPPC4 MN1 MRPL19 NKAPD1
ANKRA2 GOLGA4 KRABD4 CDC45 CBR4 TP53RK MSANTD2 NUDT11 ZNF274 SDHD ZNF135 PRR3 SLC4A1AP CD320 COL11A2 NUP43

Decreased expression (77):
COG2, CDPF1, RALB, FASTKD5, KRT7, XPNPEP1, NFKBIA, EVL, KRT14, PGAM4, PUF60, PRKCD, IQGAP1, GNA13, TNIP1, GFUS, PIP4K2B, ACSF2, MVP, GIPC1, P4HA2, OXA1L, CGGBP1, LASP1, RBBP9,
ANKFY1, EIF4G1, ELL2, TGFBR2, MAP3K2, ILK, TP53BP2, HSPB1, DCBLD2, LOC124907782, EXOC5, VAT1, CDK6, GOT2, PSME2, PAFAH1B3, CCDC6, S100A10, ASAP1, IFRD2, POLDIP2, TMOD3, CXCL8, ECHS1, SPTLC2,
XPO7, AEN, MTARC2, IKZF5, PAQR6, GRB14, GNAI2, ARF1, SPRING1, CDK4, RBM42, PPRC1, PLK2, ANO10, VIM, YY1, MAN2B1, DYNC1H1, CDYL, KDELR1, TGFBR1, ATP5F1A, NPDC1, TFG, MTMR12,
PRB2, CTSD
